Organism: Homo sapiens
Source: Harmonizome dataset NIBR DRUG-seq U2OS MoA Box Gene Expression Profiles
Set type: drug perturbation
Association: gene-drug perturbation associations by differential expression of gene following drug perturbation
Measurement: gene expression by RNA-seq

Increased expression (2):
- PPDPF (pancreatic progenitor cell differentiation and proliferation factor)
- BSG (basigin (Ok blood group))

Decreased expression (5):
PPP2R2D, ARPC5L, SEC24C, STRN4, PTPMT1

Gene list: BD-25-SA37_0.01uM
Dose=0.01uM, 2-((5-chloro-2-((2-methoxy-4-morpholin-4-ylphenyl)amino)pyrimidin-4-yl)amino)-N-methylbenzamide, IGF-1R Inhibitors;Focal Adhesion Kinase (FAK) Inhibitors targeting PTK2 (Novartis, 9934347)
Link: https://pubchem.ncbi.nlm.nih.gov/compound/9934347
